Gene list: rosiglitazone-6992
Species: Homo sapiens
Database: Harmonizome dataset CMAP Signatures of Differentially Expressed Genes for Small Molecules
Set type: small molecule perturbation
Association: gene-small molecule associations by differential expression of gene following small molecule perturbation
Measurement: gene expression by microarray

Increased expression (98):
PCNX1, MARS1, RAD52, GLS, CD58, RNF19B, CAMK1, HPS1, RB1, HYI, PTP4A3, KIF13B, TMEM53, NCOA1, STARD8, SNX13, OGA, FZD7, MIOS, ZNF74, CCPG1, KMT5A, PPP3R1, SFXN3, SYNGR1,
PLAGL1, UPK2, ZMYM6, SPAM1, MTERF4, CCDC40, AMPD3, ZNF446, SGCG, SMARCD3, SLC26A2, YY2, BIN1, CDC25A, TCF20, CD44, SSBP3, FKBP1B, TTC9, CAPN9, TMPRSS3, CTDSPL, MAPKAPK2, LMF1, KIAA0586,
DNAJB12, SMG5, HLA-DPA1, DDR1-DT, SEMA3F, MYL4, DNAJA4, TADA2A, GOSR2, BTRC, PIP5K1C, WNT10B, TJAP1, PER1, MRPS12, TADA3, ZNF16, ARHGAP26, HK2, WDR55, TEF, TMC6, SIVA1, FBRS, BTD,
STAG3L1, ITGB4, DGKE, ZBTB48, GPR153, ZMAT5, MATN1, CTBP2, EDRF1, MAP4, CRYBG3, EIF5, SPTAN1, SMPD2, ZNF197, CTNS, ELK4, ENO2, B4GALT1, ONECUT2, JHY, MMP15, TMEM120B

Decreased expression (100):
- STAG3 (STAG3 cohesin complex component)
- DSE (dermatan sulfate epimerase)
- SOX12 (SRY-box transcription factor 12)
- CNP (2',3'-cyclic nucleotide 3' phosphodiesterase)
- DCAF17 (DDB1 and CUL4 associated factor 17)
- DYNC2I1 (dynein 2 intermediate chain 1)
- INPP5E (inositol polyphosphate-5-phosphatase E)
- CLCN2 (chloride voltage-gated channel 2)
- MRPL44 (mitochondrial ribosomal protein L44)
- IFT140 (intraflagellar transport 140)
- GTF2F2 (general transcription factor IIF subunit 2)
- QSOX1 (quiescin sulfhydryl oxidase 1)
- IFT88 (intraflagellar transport 88)
- FAM193B (family with sequence similarity 193 member B)
- ZNF211 (zinc finger protein 211)
- ADAP2 (ArfGAP with dual PH domains 2)
- CRADD (CARD and death domain containing adaptor protein)
- GAB2 (GRB2 associated binding protein 2)
- EVPL (envoplakin)
- PGGT1B (protein geranylgeranyltransferase type I subunit beta)
- DVL1 (dishevelled segment polarity protein 1)
- SLC4A8 (solute carrier family 4 member 8)
- NECAP2 (NECAP endocytosis associated 2)
- PLEKHB1 (pleckstrin homology domain containing B1)
- DOCK1 (dedicator of cytokinesis 1)
- H2AC14 (H2A clustered histone 14)
- CHML (CHM like Rab escort protein)
- FMO4 (flavin containing dimethylaniline monoxygenase 4)
- MRPL52 (mitochondrial ribosomal protein L52)
- ZNF324 (zinc finger protein 324)
- FOSL1 (FOS like 1, AP-1 transcription factor subunit)
- RPS6KA4 (ribosomal protein S6 kinase A4)
- KLF3 (KLF transcription factor 3)
- CNN2 (calponin 2)
- AP1B1 (adaptor related protein complex 1 subunit beta 1)
- REPS2 (RALBP1 associated Eps domain containing 2)
- PGP (phosphoglycolate phosphatase)
- H2BC4 (H2B clustered histone 4)
- CLCN5 (Cl-/H+ antiporter 5)
- LOC100287590
- GALK1 (galactokinase 1)
- ZBTB10 (zinc finger and BTB domain containing 10)
- PRRG1 (proline rich and Gla domain 1)
- ORAI3 (ORAI calcium release-activated calcium modulator 3)
- ARID3A (AT-rich interaction domain 3A)
- ASPHD1 (aspartate beta-hydroxylase domain containing 1)
- SNAPC2 (small nuclear RNA activating complex polypeptide 2)
- CLK1 (CDC like kinase 1)
- GLRX (glutaredoxin)
- ERF (ETS2 repressor factor)
- MYO9A (myosin IXA)
- SUN2 (Sad1 and UNC84 domain containing 2)
- IMPACT (impact RWD domain protein)
- MXD3 (MAX dimerization protein 3)
- ZNF768 (zinc finger protein 768)
- EDEM2 (ER degradation enhancing alpha-mannosidase like protein 2)
- SHARPIN (SHANK associated RH domain interactor)
- POLH (DNA polymerase eta)
- TRAF6 (TNF receptor associated factor 6)
- ABHD17B (abhydrolase domain containing 17B, depalmitoylase)
- STAG3L4 (STAG3 cohesin complex component like 4 (pseudogene))
- DENND4C (DENN domain containing 4C)
- CA11 (carbonic anhydrase 11 (inactive))
- PLD2 (phospholipase D2)
- BPGM (bisphosphoglycerate mutase)
- MSX1 (msh homeobox 1)
- H1-3 (H1.3 linker histone, cluster member)
- PIGZ (phosphatidylinositol glycan anchor biosynthesis class Z (Gwada blood group))
- LOC202181
- ERO1A (endoplasmic reticulum oxidoreductase 1 alpha)
- VPS33A (VPS33A core subunit of CORVET and HOPS complexes)
- WDR76 (WD repeat domain 76)
- PTCD2 (pentatricopeptide repeat domain 2)
- ADCY6 (adenylate cyclase 6)
- INF2 (inverted formin 2)
- ZNF276 (zinc finger protein 276)
- PRODH (proline dehydrogenase 1)
- DSCAM (DS cell adhesion molecule)
- NEK11 (NIMA related kinase 11)
- PIK3R2 (phosphoinositide-3-kinase regulatory subunit 2)
- USP5 (ubiquitin specific peptidase 5)
- DDX54 (DEAD-box helicase 54)
- MBOAT2 (membrane bound glycerophospholipid O-acyltransferase 2)
- IRF9 (interferon regulatory factor 9)
- TARDBP (TAR DNA binding protein)
- GPRASP3 (G protein-coupled receptor associated sorting protein family member 3)
- DAPP1 (dual adaptor of phosphotyrosine and 3-phosphoinositides 1)
- ABHD18 (abhydrolase domain containing 18)
- MFSD12 (major facilitator superfamily domain containing 12)
- ZNF273 (zinc finger protein 273)
- C10orf88 (chromosome 10 open reading frame 88)
- AKAP12 (A-kinase anchoring protein 12)
- ALKBH4 (alkB homolog 4, lysine demethylase)
- NCAM2 (neural cell adhesion molecule 2)
- SMPDL3B (sphingomyelin phosphodiesterase acid like 3B)
- CLN6 (CLN6 transmembrane ER protein)
- CLSPN (claspin)
- CARS2 (cysteinyl-tRNA synthetase 2, mitochondrial)
- CISH (cytokine inducible SH2 containing protein)
- PDGFRL (platelet derived growth factor receptor like)
